A549_GSK J1_10µM_24h
Homo sapiens, Harmonizome dataset Sci-Plex Drug Perturbation Signatures

GSK J1 10µM perturbation in A549 cell line at 24h timepoint (Sci-Plex)

Set type: drug perturbation
Association: gene-drug perturbation associations by differential expression of gene following drug perturbation
Measurement: gene expression by RNA-seq

Increased expression (500):
AKR1B10, KRT8, PKM, FTL, ACTN4, RPLP1, SCD, ANXA2, SLC7A5, RPLP0, ITGB1, CLU, ENO1, KRT18, GAPDH, ALDH3A1, FTH1, RPS3, SETX, BSG, HSP90B1, ERC2, GPX2, GLG1, VPS72,
MUSK, ZNF609, EFNA5, PFN1, CD151, ACACA, EXT1, FLNB, ATP2A2, PHGDH, TXN2, RPS18, TM4SF1, ATP2B1, KRT81, AKR1C2, EXOC6B, HIF1A, SDC1, TKT, DENND5B, PLPP1, FAF1, CAVIN1, ENSA,
DNAJA1, BMP6, ASPH, CMIP, S100A6, GSTP1, ATP1B1, RPL29, UBL4A, UBTF, UGDH, SNX6, BRCA1, IL6ST, HSPA5, SKIC3, RPL30, RFX7, SMIM44, HECTD1, KIF5B, MYL6, MPRIP, PPIB, MAP3K8,
DSG2, VDAC2, ZNF148, RBBP7, TMPO, FADS2, GSK3B, CALR, RHBDD3, KPNB1, SMYD3, SREBF2, CKAP4, RPL37A, XRCC5, ATP5MC2, PON2, MTPN, STT3B, PTP4A2, MTUS1, DHCR7, RPL23, TGOLN2, CTDSPL2,
VKORC1L1, MAGT1, TBC1D5, NAA15, MAP3K14, VRK2, VPS53, CNNM1, RPS2, UBE2O, RACK1, IQGAP1, P4HB, SETD2, ANKFY1, RPL31, PLD5, MITF, EMC10, GLS2, MKI67, FNBP1L, UBN2, CEMIP, MYO1E,
AGR2, YLPM1, SNRNP70, PPP6R3, GPC1, ATF6, PRC1, SERPINE1, HACD2, PDE10A, NQO1, CCT7, RPL13A, CALU, RPS6, ARB2A, ASPM, EPB41L4A, AKAP10, DHX37, PDE7B, EIF3B, PAPOLA, COX8A, CST3,
NRIP1, GALNT10, PLP2, CLSTN1, VIM, CCDC57, SPNS1, OTUB1, EZR, C2CD3, CKAP5, SON, TOP1, VTI1A, SERBP1, TOB1, UBA2, SETD3, NCAPD2, PDE3A, TESC, HMGCS1, UCK2, TANC1, XPO1,
KLF7, LDAH, NAGLU, SLC3A2, TK1, CEP350, CDC42BPB, TMEM135, CLSPN, YTHDF3, RPL3, HACD3, CATSPERB, RPL9, CAMSAP2, ADAM10, RSPO3, RPS23, SNRPA, APMAP, B4GALT1, SMARCC2, TMEM97, AP2S1, TSR1,
MAP3K20, SLC39A11, TFAP2A, ABHD12, GIGYF2, SLC39A10, S100A4, CCT4, TLE1, ALMS1, SPECC1, REEP3, ODF2, SFT2D2, XPO4, GCLM, RDX, HTATSF1, POTEF, NUCKS1, KIF20B, KIF18B, CTSL, RTTN, EPN2,
HDAC8, PTPRA, CASC3, SQLE, VPS13B, GOLM1, MYADM, CALM1, SET, CALM2, POLR2L, TM7SF3, EIF3J, SUCLG2, FASN, AKR1B1, KIF4A, RBM28, ITGA3, EPRS1, CLPTM1L, PHB2, FBXO17, FARS2, ATP2B4,
SMARCA1, DDX56, HELB, RPS4X, MED14, KIF11, SCAPER, ATP5F1D, RPL32, PIGK, EREG, MSH2, PPM1G, GOLPH3L, TPST1, SLC7A6, CD81, UVRAG, WDFY2, LLPH, PGRMC2, CLTC, TOM1L2, SLC19A1, EPC1,
NFATC2IP, CCND3, PRRC2B, HECTD4, FBXW11, ATE1, HLA-E, CENPP, CUL3, CEP128, TRIM16, MTCL2, BCAP31, COMMD1, SCCPDH, NPRL3, XRCC6, CAPN2, TCTN3, PRDX4, GGA2, PURB, HADHA, AFTPH, NPAS2,
LRIF1, TCIRG1, EIF3D, NMT1, ZCCHC14, NONO, CENPE, EMP3, SFMBT1, RPL36, PDIA3, CENPF, N4BP1, PPIG, ARPC1B, PBX3, NDUFB11, ATXN7, H1-10, SH3PXD2A, P3H4, GNA13, SPINT2, TFG, B4GALT5,
UBN1, SRP14, ATRAID, H2AZ2, ERO1A, ALDH1A1, PLEKHA7, PPP2R2C, MON2, TANGO6, CBX3, SOS2, DDX52, PPA2, IGSF1, PEPD, MACF1, RPL19, CEP89, PBX1, KRT19, SMAD2, LANCL1, EFTUD2, SGMS1,
IMMT, CYB5B, HMMR, LDLR, ZNF668, SDCCAG8, MFGE8, PSMD1, SLC17A5, JAK1, RANBP2, RRBP1, MYEF2, FXYD6-FXYD2, CANX, MRPL30, SSRP1, NCKAP1, EMC7, RDH11, ERLIN1, GRB14, DDTL, TSEN2, AHR,
C2CD2, CPLX2, ERC1, ASH2L, ANXA1, GRB2, VASP, MOSMO, SYMPK, NGLY1, YWHAZ, REEP5, TUBB, ZCCHC7, LDLRAD3, MYO1B, SORT1, BTAF1, PLEKHA1, AFG3L2, CCT6A, CCDC12, AP2M1, TET2, RALGPS1,
PDE4B, ADCY9, SPINDOC, TMTC3, FKBP1A, NECTIN2, DNMT1, LAMB1, FAM174C, FMN1, RABGAP1L, CHSY1, KDM2A, TMED10, CADM1, ECD, TCERG1, NUFIP2, MRPS27, USP39, RALY, FXYD2, NOL10, TNS4, KIAA1958,
SHMT1, ILF3, TFDP2, VARS1, ST3GAL2, UNC93B1, DYNC2H1, ZNF337, CACNA2D1, RAP1GDS1, BLVRB, TPI1, TGM2, S100A10, KMT2D, INSIG1, DHDDS, WDR76, ENOX2, EIF4G3, RTN4, GPAT3, ECHS1, STT3A, MAVS,
SSBP3, SIVA1, PSMF1, AP1G2, ARL4C, DPYSL2, SEC63, IGFBP3, PCGF6, RHOA, TRIM26, RHBDD2, RCCD1, CASP2, CEP78, VPS25, LAMP1, SRGAP2, RNF145, FANCA, ALG8, PLXNB2, REV1, SELENOO, MAU2,
PPP1R21, INTS10, OSBP, CYP2S1, FZD2, HPRT1, MYO19, RAB40C, GATD1, WASF2, AKAP13, PROC, SLC35B4, MCM4, DDIAS, PA2G4, SSR2, HEBP2, CPNE1, TLE4, SIK3, RFK, OXNAD1, MBTPS1, LAPTM4A

Decreased expression (500):
ABCC3, PDE4D, THSD4, TBC1D8, EHBP1, BMPR1B, TXNRD1, RHPN2, MUC5AC, ZBTB20, MED13L, TCF12, SRGAP1, TTC28, NRP1, APP, SLC35F3, AK1, MCU, BCAS3, LRPPRC, SRPK2, MAML3, FN1, PTGR1,
PARD3B, SPATS2, KANSL1, CHD9, OSBPL10, ARHGAP26, TCF7L2, ASAP1, BICC1, PTPRM, GCLC, ANKRD17, SMAD3, OLA1, NFIA, ARID1B, PRKCA, CA12, PATJ, SQSTM1, NCOA2, FMNL2, CRIM1, PSD3, CSNK2A2,
N4BP2L2, RBFOX3, CNKSR3, STK39, DNAJC1, GRAMD1A, AKT3, NRCAM, FNDC3B, MARK3, TMCC1, SND1, IRS2, STK24, SFXN5, RIN2, DAPK1, BMPR1A, RABGAP1, OGA, DENND4C, NCOA3, ABCC4, LLGL2, APPBP2,
DOCK10, ST6GAL2, FAF2, SYT1, NR3C1, GPCPD1, PRKAR1B, YWHAE, PCDH9, ACTG1, PLCB4, ETFA, PAN3, ABTB3, ATXN2, TRIO, ITGB5, TENT2, MORF4L1, CPEB4, ATXN1, SESTD1, HNRNPC, BICD1, CELF1,
BIRC6, MEF2A, TAF15, RPTOR, FRMD3, WWP1, AGFG1, TANK, PLA2G4A, KPNA4, LRP6, DCBLD2, PTGES2, RPS19, LRBA, TUT4, TNRC6B, PTMS, STX8, ABL1, CACNA1D, DOCK5, JARID2, APBB2, BABAM2,
NSMCE2, INO80, SNX1, MAP4, USP9X, RNF13, GABPB1, NRG1, ARID2, CEMIP2, EVI5, TNPO1, SYNJ2, YWHAQ, ABL2, TCF25, WTAP, RFX3, LMNA, STRN, PLCB1, ZFHX3, FRMD5, TM4SF4, TGFBR2,
LRP10, PACS1, RAB6A, MBTD1, EFL1, PUM2, TMED3, IGFBP4, MAPK1IP1L, TPT1, CTNNA1, PM20D1, ZFAND3, PDIA5, PHACTR4, ZNF644, PTPRK, RCOR1, UBAP1, DNAAF9, CLASP1, ARHGAP24, FER, GPRC5A, NDUFAF6,
RARB, ANKS1A, PTPN4, METTL16, EML2, R3HDM1, PHF21A, CYP24A1, RERE, SVIL, HELZ, FBXO28, SHANK2, CAPZB, CPT1A, SEPTIN6, DPY30, SLC30A9, MSI2, MLLT3, WWOX, BRIP1, ELF2, UHRF2, NLK,
GRB10, NIPBL, AQR, GOLGA4, LAMA5, MGLL, BAZ2B, ARHGAP12, MECP2, AGO3, GABRB3, PDE8A, TFPI2, LINGO2, VPS35L, FRS2, USP25, MKLN1, PLEKHA5, ZNF652, MAP3K2, MDN1, ARHGAP17, TRAPPC9, PIK3C2A,
AMBRA1, SYT17, LITAF, LOC112694756, TRA2B, ACBD5, HDLBP, CHCHD3, CHMP4B, SLC22A23, AXL, ATP9A, USP32, PRKRIP1, GFPT1, CSDE1, SMG6, C6orf89, MYO18A, TBC1D9B, TRMT2B, UTY, ZFX, RBM25, BICRAL,
TNRC6A, SLC45A4, DHX57, KYNU, POC1B, DUSP16, TLK2, PABPC1, SGPP1, ZC3HAV1, COL4A5, TRAF3, SCN9A, CSNK1G3, RNF24, NFAT5, RAPGEF2, PKP4, ABHD2, GOLGB1, YY1, LRRC28, RPS14, ZFAND6, RAB11FIP1,
PHTF1, TBC1D22A, CUX1, GLIS3, CNOT6, FAR1, AGMO, HLCS, CTBP2, ZNF207, EGFR, UBXN4, RORA, CDC42SE2, USP36, SEC22A, TPGS1, HEXA, ARHGEF28, GPHN, ANAPC5, TFPI, GRID1, ESYT2, UPF2,
ROCK1, NR1D2, CHCHD2, SH3D19, SLC38A2, SLC4A7, TNS3, YWHAB, LSM14A, PTPN13, ERCC6L2, SBF2, TENT4A, RANBP17, LRP12, ST8SIA4, RPS17, CDHR3, PPP1R13B, KIAA0319L, RC3H2, PECR, TANC2, SPAG9, ZSCAN5A,
TRNP1, MEGF9, SNX5, SLC23A1, UGP2, ZNRF1, ZNF277, TYW5, ANXA13, ILKAP, KMT5B, COX5A, KANSL2, UGGT1, COL4A6, TBL1X, HEATR3, KHDC4, EPB41L1, GTF2IRD1, DNAJC11, IL10RB, H3-3B, LIMD1, EXOC6,
TRIM37, DLGAP3, SPPL2A, XIAP, ACTR3, STK32B, MDM2, MRTO4, SCAF11, KIF3B, ACSL3, DENND4A, ADD3, KLHL20, TNFRSF1A, CARMIL1, TMC5, NUP155, COBLL1, PLCE1, CARD8, SSR3, THOC2, PHKA2, LRRFIP2,
CTPS2, PIGL, RPL7L1, LASP1, RAB11FIP3, PCNX4, RNF216, CRK, LPP, THUMPD2, MPG, CEP85L, FOXP1, RHOQ, ATP5F1B, SSH1, RIC8B, C2CD5, KTN1, MCM9, PPP6R2, GRN, ATP6V0A1, RNF19A, AGPAT3,
CDK7, CYP20A1, MBNL1, HNF1B, COX5B, MCTP1, LRRC23, UACA, CEP170, FAM107B, HDGFL3, FCHSD2, CARNMT1, EBF1, SCAF1, BAG6, RBMX, TCEA1, PRKAG1, SUPT6H, UBE2L3, TMEM120B, SLC25A16, CMSS1, KDM7A,
CHST11, HEATR1, MPZL1, CAND1, CPPED1, SMURF2, ADPGK, GLE1, PTEN, CRTC3, GBE1, FGD6, NUMBL, MRPS34, DST, PSME4, TP63, ZSWIM6, PRKAG2, TMTC2, YWHAG, ANXA4, UBE3C, HGSNAT, OPA3,
DGKH, CFH, AP3B1, ANP32A, ZNRF3, MACROH2A1, RNF115, DIP2B, TBC1D16, PDE7A, FHIT, ARHGAP5, ABCD3, RGS3, CNBP, RAB1A, FGD4, ZFP64, SLC25A13, PTK2, SRSF10, EIF4A1, LMCD1, MEIS3, THADA,
UBE2H, DPF2, SLC7A1, CDC123, MLXIP, DKK1, MELTF, SWAP70, VPS13C, UTRN, PAWR, CXorf38, LRPAP1, ETV6, PLEKHH2, AZIN1, KIFC3, SPIDR, SOD2, ABHD3, TMEM267, ANKIB1, RNF215, PRSS23, KIF1C
